Gene set: AD-86-ES28_10uM
Species: Homo sapiens
Database: Harmonizome dataset NIBR DRUG-seq U2OS MoA Box Gene Expression Profiles
Description: Dose=10uM, LY2033298, M4 positive allosteric modulator targeting CHRM4 (Novartis, 11536903)
Link: https://pubchem.ncbi.nlm.nih.gov/compound/11536903
Set type: drug perturbation
Association: gene-drug perturbation associations by differential expression of gene following drug perturbation
Measurement: gene expression by RNA-seq

Increased expression (1):
RPL32
